CCSAP
Homo sapiens, Harmonizome dataset CM4AI KOLF21J CRISPRi Gene Perturbation Atlas

centriole, cilia and spindle associated protein (NCBI Entrez Gene Database, 126731)

Set type: gene perturbation
Association: gene-gene perturbation associations by differential expression of gene A following perturbation of gene B
Measurement: gene expression by RNA-seq

Increased expression (276):
G0S2, MYH7B, HTR4, ARGFX, PRH2, SLC22A1, MAP1LC3C, BAAT, PTGFR, SLC9C2, VCX3B, PCDHB12, RELN, CNTFR, TMEM179, SHOX, PIWIL2, PLN, MAMLD1, LGALS2, TAFA3, DYDC1, ERVV-1, ZPBP, POF1B,
RAMP3, F2, LGALS14, TNFSF9, ANKRD22, CES5A, LIPH, HBA1, NME5, NANOS3, PON2, UGT1A8, LYST, MAGEA2, TMEM151A, AKR1C2, SOX11, UPB1, PRODH2, TXNDC8, SLC16A6, NFAM1, OLFM4, CRIP1, FXYD4,
COPZ2, PNOC, CORO6, AVP, NMUR1, KIAA1755, PCDHGA12, KCNE1, SMIM5, SLC28A3, XKR9, ADH1A, GYPE, PBOV1, SLC23A3, NCKAP1L, GUCY2D, GMFG, RGPD3, MAP3K5, SIGLECL1, CATSPERT, WNT16, DOK7, ARMCX5-GPRASP2,
ABCA9, GATA2, CLEC6A, UBE2QL1, RNF183, ASIC4, MFRP, OR2D3, ALX4, GPR35, CLDN16, ERLN, DEFB109B, H3-7, MEIOSIN, ENTREP3, DOP1A, GNGT2, GBP4, GBP6, GPX5, LTB4R2, PLD4, C7orf57, IL36G,
FPR1, RAET1E, SLC22A16, AKAP3, SRL, SBK3, COX4I2, CD5, INHBC, SELPLG, COX7A1, RBM34, PCDHA2, PRR4, PIWIL1, ARHGEF38, MIA, IL5, IL4, ULBP1, PTP4A1, ZBTB16, CLDN2, TMIE, NPAP1,
GALP, CLDN34, ADAM7, HPX, HKDC1, SH2D4B, RANBP3L, CGB7, DRD2, DRD5, PCDHGA3, PCDHGA2, ALOXE3, N4BP2L2, SLC32A1, CERKL, RAD51AP2, EFCAB3, HCRT, KLHL1, CTAGE1, KRT222, GCOM1, NANOGNB, JSRP1,
SLC7A9, IL1A, TEKT2, CHI3L2, LOXHD1, TSPAN19, NAT2, RIN1, SERPINB5, PCDHAC2, CNGB1, DRC1, GOLGA8K, DMRTB1, CFB, TRIM7, SLC38A3, SLC22A24, IGF1, UTS2R, BEAN1, CTXN3, COL9A2, EPHA5, ANKRD53,
ITGAM, PRSS33, SLC6A20, SLC36A3, IGFBP1, CPO, PCDHGB4, DFFB, ACAN, FOXP3, C17orf107, ACVR1B, CHRM1, LST1, ADGRF4, IL12A, MAEL, PTGDR, ARL11, BPIFC, CASS4, A3GALT2, NFE2, IGFBP7, RHPN1,
ARHGAP20, GHRH, GALNT5, KCNK4, IL17C, SPDYE2B, RERGL, ACOX2, GLB1L, GPRC5D, FZD1, AMDHD2, ASPHD2, CAMSAP1, NEGR1, BEST4, SLITRK3, PEA15, ATPAF2, MTLN, CBR1, SLC31A2, DNTTIP2, SLC35E4, CATSPERZ,
TMEM145, SAC3D1, DCP1B, ACTMAP, HECW1, CNDP1, PKP1, SMIM17, STK17A, ACTR5, FLOT2, TANC2, TEX2, ELL, RAB29, RANBP10, SMAD6, ADAM10, TADA1, TRIM32, CDC20, TBC1D20, IMPA1, NME7, SPRY1,
AP3S2, TCTN1, C6orf89, RNF19B, RBIS, ATP13A1, VTI1B, CHUK, FAM107B, ZBTB18, TTC21B, ACAP3, GTF2B, FAM156A, CHIC1, HSCB, USP46, PPP6C, CYTH2, CHCHD7, ERC1, RHEBL1, HMGXB4, MPRIP, PPP5C,
HS2ST1

Decreased expression (157):
TANC1, ICOSLG, DEUP1, MDGA1, SSPN, RNPEPL1, CATSPER4, ATXN7L2, ZNF581, HCN2, SPCS3, AZU1, TNS2, CBR3, GLMN, SLC28A1, CLIP4, EPN3, SOWAHD, TMEM184A, MAU2, GRM6, NXPE1, PTPRB, CYP2A13,
TAS2R5, P2RY2, DRICH1, NME8, ARHGDIB, MGARP, NAGS, FCRL5, SNRPN, C1orf146, MX2, KYNU, HIPK4, ACTG2, IBA57, RAD9B, LMOD3, RASGRP3, MUC16, LRRC75B, ABCC11, ALX1, MCHR1, ARCN1, NSG2,
MARCHF10, KASH5, SMPD3, TMEM255A, CRHR1, XKR6, TTLL10, PATL2, FAM107A, SHC4, FAM222A, THOC3, SH3BGRL, C1QTNF2, TMEM47, PLCD1, NOB1, TONSL, SLC47A1, ZNF251, TM6SF2, UNC45A, CDH6, ODF2L, PGLS,
TSC22D1, AURKC, TDRD7, KDM6B, KLK8, BECN1, FMNL3, DCAF11, BRF1, FAM228B, RAB3GAP1, OXCT1, PEX6, ST14, BRCA2, IKZF3, SKAP1, XRCC5, PDCD5, ADCY2, GET3, ACTRT3, NXT2, LRRTM4, TEX15,
DHCR24, ATP2B4, CALCOCO2, PIH1D1, VASN, WDR11, ALDH4A1, TP53TG5, DNA2, BEND7, MSRA, PCSK7, DEPDC1, ZNF780B, GCSH, SPATA21, MARCHF1, UBAC2, FAM20B, PUDP, NSD2, SCARB1, TNFRSF11A, RBKS, TTI1,
RCCD1, SLC22A2, FGF8, BST2, ENTREP2, SECISBP2L, ATG9A, LTAP1, IKZF2, PLA2G3, CD151, CHRNA7, MSMO1, PDPN, SEPTIN1, AUTS2, NPAT, ACO1, UBE3B, EPRS1, RPH3AL, CEBPZ, COQ8B, CLASRP, RCBTB2,
NAA16, MCFD2, PRPF40B, MTFP1, VWDE, CNN3, AKIRIN2
